CRCGN015_MCF10A.WT.HP_24H:M13
Homo sapiens, Harmonizome dataset Carcinogenome Chemical Perturbation Carcinogenicity Signatures

1,2-dichloroethane 96.8 um perturbation at 24 h in MCF10A.WT.HP (Carcinogenome)

Set type: small molecule perturbation
Association: gene-small molecule perturbation associations by differential expression of gene following small molecule perturbation
Measurement: gene expression by L1000 assay

Increased expression (13):
- ADGRE5 (adhesion G protein-coupled receptor E5)
- TSEN2 (tRNA splicing endonuclease subunit 2)
- APBB2 (amyloid beta precursor protein binding family B member 2)
- ABCB6 (ATP binding cassette subfamily B member 6 (LAN blood group))
- RAB31 (RAB31, member RAS oncogene family)
- CCNA1 (cyclin A1)
- SLC75A1 (solute carrier family 75 member 1)
- ABHD4 (abhydrolase domain containing 4, N-acyl phospholipase B)
- DENND2D (DENN domain containing 2D)
- HSD17B11 (hydroxysteroid 17-beta dehydrogenase 11)
- SPAG4 (sperm associated antigen 4)
- NSA2 (NSA2 ribosome biogenesis factor)
- CLNS1A (chloride nucleotide-sensitive channel 1A)

Decreased expression (9):
- PARP2 (poly(ADP-ribose) polymerase 2)
- CYCS (cytochrome c, somatic)
- PCNA (proliferating cell nuclear antigen)
- POLR2I (RNA polymerase II subunit I)
- PSMB8 (proteasome 20S subunit beta 8)
- RPA3 (replication protein A3)
- TES (testin LIM domain protein)
- ARHGEF40 (Rho guanine nucleotide exchange factor 40)
- FBXO7 (F-box protein 7)
